Organism: Homo sapiens
Source: Enrichr library LINCS L1000 Chem Pert
Set type: genes differentially expressed after treatment with a drug or compound
Resource: https://clue.io/

Up-regulated or higher (76):
AASS, ACTG1, ADH5, ADSL, AKAP8L, AKAP9, AKR1B1, ALDOB, APBA1, APOE, ASMTL, ASRGL1, AURKA, BSPRY, C11orf71, C5, CALM1, CASP5, CCL25, CDHR1, CEP76, CNTN1, COG7, COL8A2, COPZ2,
CTRB2, CYLD, DCAF10, DDX18, DGCR11, DICER1, DNAJB12, DSG2, DTL, DVL1, EDA, EPOR, ERLIN1, FAIM, FNBP1, FOXC2, GABRB3, GLP2R, GRID2, HADHA, HNF4G, HOMER2, HSD17B11, HSP90B1, HSPH1,
IGHM, ITGA5, ITGA6, KLHL21, KXD1, MAIP1, MELK, NREP, PHGDH, PKP3, PNLIPRP2, PTK2B, RFC2, RITA1, SLC25A13, SMC1A, SNCA, SPEN, STIMATE, SYNGR3, TOMM70, TRPM3, UBE3B, UBQLN2, ZC3H7B,
ZNF586

Down-regulated or lower (46):
STK39, ZNF451, CD7, CACNB1, CCL18, GNPAT, BCL7A, BCAT1, CMPK1, ICAM2, PKIG, KBTBD2, HSPA1A, BBIP1, NR2E3, DNAJA2, DDB2, APOE, TANC2, STAT5B, EXOC2, LOC440792, BBS4, BCAR3, TALDO1,
IGFBP1, DNAH3, ANK1, ALOX5AP, CPNE3, NRTN, BBS10, AAGAB, APRT, IL27RA, LOC440434, ANK2, APOOL, DBP, DYRK1B, NRSN2, TAPBPL, WIPF2, HTR5A, LPCAT4, KBTBD11

Gene set: CPC012 MCF7 24H-BRD-K94991378-10.0
